Gene set: CPC013 HCC515 6H-cd 01333-10.0
Species: Homo sapiens
Database: Enrichr library LINCS L1000 Chem Pert
Set type: genes differentially expressed after treatment with a drug or compound
Resource: https://clue.io/

Up-regulated or higher (47):
- ACOT9 (acyl-CoA thioesterase 9)
- DCUN1D4 (defective in cullin neddylation 1 domain containing 4)
- CD84 (CD84 molecule)
- CEP97 (centrosomal protein 97)
- GRM1 (glutamate metabotropic receptor 1)
- ATP13A1 (ATPase 13A1)
- EHMT1 (euchromatic histone lysine methyltransferase 1)
- HTR5A (5-hydroxytryptamine receptor 5A)
- CCL5 (C-C motif chemokine ligand 5)
- CCND2 (cyclin D2)
- ATG5 (autophagy related 5)
- GPR6 (G protein-coupled receptor 6)
- MPC2 (mitochondrial pyruvate carrier 2)
- DICER1 (dicer 1, ribonuclease III)
- FAM131B (family with sequence similarity 131 member B)
- TGFB3 (transforming growth factor beta 3)
- IGHM (immunoglobulin heavy constant mu)
- HSPH1 (heat shock protein family H (Hsp110) member 1)
- TMEM258 (transmembrane protein 258)
- BAHD1 (bromo adjacent homology domain containing 1)
- FH (fumarate hydratase)
- C2orf72 (chromosome 2 open reading frame 72)
- P4HA2 (prolyl 4-hydroxylase subunit alpha 2)
- FANCI (FA complementation group I)
- AP1M2 (adaptor related protein complex 1 subunit mu 2)
- ARSL (arylsulfatase L)
- LYRM1 (LYR motif containing 1)
- PTK2B (protein tyrosine kinase 2 beta)
- ATP2A3 (ATPase sarcoplasmic/endoplasmic reticulum Ca2+ transporting 3)
- BFSP2 (beaded filament structural protein 2)
- DKK3 (dickkopf Wnt signaling pathway inhibitor 3)
- CEP135 (centrosomal protein 135)
- ABHD2 (abhydrolase domain containing 2, acylglycerol lipase)
- HDC (histidine decarboxylase)
- TOR1A (torsin family 1 member A)
- POLD4 (DNA polymerase delta 4, accessory subunit)
- HGF (hepatocyte growth factor)
- FOXG1 (forkhead box G1)
- ADAM28 (ADAM metallopeptidase domain 28)
- BCL2L10 (BCL2 like 10)
- ATP9B (ATPase phospholipid transporting 9B)
- HNRNPH2 (heterogeneous nuclear ribonucleoprotein H2)
- CACNB2 (calcium voltage-gated channel auxiliary subunit beta 2)
- DHX9 (DExH-box helicase 9)
- CAST (calpastatin)
- CYP3A43 (cytochrome P450 family 3 subfamily A member 43)
- ALDOB (aldolase, fructose-bisphosphate B)

Down-regulated or lower (53):
- MFNG (MFNG O-fucosylpeptide 3-beta-N-acetylglucosaminyltransferase)
- ID4 (inhibitor of DNA binding 4)
- ITGB5 (integrin subunit beta 5)
- DLEC1 (DLEC1 cilia and flagella associated protein)
- PDIA5 (protein disulfide isomerase family A member 5)
- KRT16 (keratin 16)
- KLHL27 (kelch like family member 27)
- CGA (glycoprotein hormones, alpha polypeptide)
- ZSCAN16 (zinc finger and SCAN domain containing 16)
- NPR2 (natriuretic peptide receptor 2)
- ADARB1 (adenosine deaminase RNA specific B1)
- KCNA2 (potassium voltage-gated channel subfamily A member 2)
- ID3 (inhibitor of DNA binding 3)
- PPFIBP2 (PPFIB scaffold protein 2)
- ELOVL6 (ELOVL fatty acid elongase 6)
- HBB (hemoglobin subunit beta)
- TRPM3 (transient receptor potential cation channel subfamily M member 3)
- GM2A (ganglioside GM2 activator)
- ABCE1 (ATP binding cassette subfamily E member 1)
- TMEM230 (transmembrane protein 230)
- HLA-DRA (major histocompatibility complex, class II, DR alpha)
- ACSF2 (acyl-CoA synthetase family member 2)
- CNOT4 (CCR4-NOT transcription complex subunit 4)
- TCFL5 (transcription factor like 5)
- HMBS (hydroxymethylbilane synthase)
- BNIP3 (BCL2 interacting protein 3)
- LINC00574 (long independently transcribed non-coding RNA 574)
- ZYX (zyxin)
- CD164 (CD164 molecule)
- ITGB6 (integrin subunit beta 6)
- CRISP1 (cysteine rich secretory protein 1)
- CXCR5 (C-X-C motif chemokine receptor 5)
- HUNK (hormonally up-regulated Neu-associated kinase)
- CTDP1 (CTD phosphatase 1)
- KLK13 (kallikrein related peptidase 13)
- PTPN22 (protein tyrosine phosphatase non-receptor type 22)
- CDC14B (cell division cycle 14B)
- ZSCAN12 (zinc finger and SCAN domain containing 12)
- PPIA (peptidylprolyl isomerase A)
- OGDH (oxoglutarate dehydrogenase)
- COL4A3 (collagen type IV alpha 3 chain)
- ZZEF1 (zinc finger ZZ-type and EF-hand domain containing 1)
- TAX1BP1 (Tax1 binding protein 1)
- HUS1 (HUS1 checkpoint clamp component)
- AKR1C1 (aldo-keto reductase family 1 member C1)
- APMAP (adipocyte plasma membrane associated protein)
- YIPF1 (Yip1 domain family member 1)
- LPCAT4 (lysophosphatidylcholine acyltransferase 4)
- IFT81 (intraflagellar transport 81)
- AOX1 (aldehyde oxidase 1)
- API5 (apoptosis inhibitor 5)
- EHBP1 (EH domain binding protein 1)
- ARHGAP33 (Rho GTPase activating protein 33)
